# AC-21-IE62_0.1uM

Organism: Homo sapiens
Source: Harmonizome dataset NIBR DRUG-seq U2OS MoA Box Gene Expression Profiles
Set type: drug perturbation
Association: gene-drug perturbation associations by differential expression of gene following drug perturbation
Measurement: gene expression by RNA-seq

Dose=0.1uM, Mitoguazone, Polyamine Biosynthesis Inhibitors;S-Adenosyl-L-methionine Decarboxylase Inhibitors targeting AMD1 (Novartis, 5351154)

Increased expression (19):
RPL32, MYL6, UBE2C, SERP1, CHRNB2, RPLP2, ZMPSTE24, NTMT1, RPL41, CD300LB, RPS10-NUDT3, ROMO1, PRRX2, RPL37, TGFB1I1, RRP7A, NT5DC2, PPDPF, LGALS1

Link: https://pubchem.ncbi.nlm.nih.gov/compound/5351154
